Organism: Homo sapiens
Source: ChEA3 benchmark signatures
Content: genes that go down after a single transcription factor is knocked out, knocked down or overexpressed (GEO study)

Genes (140):
NCAM2, FBLN7, BRINP3, ADCY8, SSTR1, MPC2, LPXN, HYAL6P, HOXC4, PCDH20, DSCC1, KCNK12, RXFP1, PCDH11X, PRMT7, GPR12, DEFA5, CDH7, TOGARAM1, CD164L2, ARHGEF9, PDZRN4, SIDT1, GLRA3, TCF23,
ATG3, HNF1B, NGEF, ARX, PLA2G2E, MSH4, IQCF3, TAGLN3, MAGEA6, MAT1A, HTR3B, ARG2, SGSM3, FAM47C, APOF, TERT, RPGRIP1, SMIM3, OLFM2, NR2E1, ZBTB26, PDE4D, CAPN6, SULT1D1P, SNAP25,
SPOCK3, BARX2, FABP9, TMEM44, TKTL1, APOC1, BHLHE23, RSPH10B, APLF, H2BW2, PIRT, RP1, BHLHA9, ITPK1, FGG, TGM6, AURKA, INHBA, PWWP2A, CCT6B, ATP2C2, ACSBG2, METAP1D, DDI1, CFAP69,
KCNQ1OT1, FAM167B, KIF17, OLAH, NEUROD6, GABRB3, GCG, TTC29, SCGB1A1, MORC1, OIP5, ZDHHC19, CR2, IL1RAPL2, SSX2IP, CRYAA, ANKRD55, GRIA2, SOX8, BPIFB2, MAS1, GJA5, LCE1C, TLCD4, NEK8,
MEX3B, APELA, SLC2A10, SLITRK3, UBE3D, CCT8, STMN4, OTOS, PLA2G1B, KIF27, RANBP3, QRFPR, CIB1, KLHDC8A, VEPH1, CCDC89, CNGA1, TRIM61, HASPIN, ANG, COPS3, SYT4, LRRC73, ADAP1, KIRREL1,
SAA1, CRABP2, CD69, POF1B, CCDC54, LMOD1, TMPRSS11D, DKK4, SIX3, GPR6, AGR3, GFI1, SLC41A3, RIPPLY2, GUCA1A

Experiment: GATA4 KO FMOUSE GSE5500 CREEDSID GENE 739 DOWN
